# Top Astrocyte-Expressed Genes In Humans And Mice PMID29892006

Organism: Homo sapiens
Source: Enrichr library HDSigDB Human 2021
Set type: gene signatures collected for Huntington's disease research
Resource: https://www.hdinhd.org/

Genes (1011):
TMX3 CACHD1 ARAP2 MMD2 DHRS1 HEPACAM LRRC58 ARL6IP1 SEC62 SCRG1 BHLHE40 TNS3 OSBPL1A SLC14A1 CDS2 CAPRIN1 MDM4 PPP1CB GJB6 GPM6B IDH1 SFXN5 HIGD1A PFKM FABP5P3
GHITM CAMK2D TP53INP2 USP24 TPI1 PRPF38B ARF4 HNRNPU WDFY3 ALDH1L1 CLK1 APLP1 LUC7L2 PANK3 ACSL6 ZRANB2 SPAG9 PARK7 GLI3 ANKRD17 NDUFS2 SLC44A1 CRYAB SKP1 ST13
LIX1 ANKRD12 ALDOA RBBP4 HOPX ABCA1 RTN3 HSP90AA1 KCNN3 TNFRSF19 ID2 SRSF7 CNBP PKM SLC25A18 TOR1AIP2 SPTBN1 ATP5MC3 SF3B2 YWHAB PJA2 QKI HAPLN1 MAOB SSB
PDHA1 KTN1 MKLN1 SLC3A2 CHD8 SLC25A36 LRRC8A NHSL1 DUSP6 ATP6V1A TMOD2 LUC7L DAZAP2 DNER MERTK AXL NPC2 HMGN3 RORA PMP22 DNMT3A LUZP2 CDC42 ITSN1 DAAM2
TCAF1 COPB1 ADD3 FUT8 JMJD1C GOLGB1 ACADM XPO1 RFTN2 PSMD1 GAPDH MPC1 FGFR3 NCAM1 ATP5F1B TJP1 PPIA FEZ1 SPRY2 PAX6 CCNL1 PLOD2 HOOK3 BIRC6 DENND5A
TMED10 ARNT2 PHKB TPM3 MATR3 HSPD1 FGFR1 F3 FAM120A EPS15 SCARA3 ASH1L CSRP1 UBC HP1BP3 GDI1 UBN2 SIRPA NFE2L2 TMBIM6 CLSTN1 PPARGC1A CLK4 KMT2A PHYHIPL
ITGAV MGST1 TNPO1 KDM3A ITGA6 RNR2 MT-ND4 SMARCA2 SMG7 CDH2 MINDY2 TUBB2B DTNA GPD2 COXFA4 KLF9 RPS3A HNRNPCL1 LGR4 EMC3 RFX4 CYSTM1 ZKSCAN1 PAPOLA TMEM245
CYP2J2 NTSR2 IVD VIM CD63 SLC6A11 APOE LAMP2 APC TRIP12 JAK1 NPTN GABBR1 ABCD2 GDI2 TAB2 ABI1 SF3B1 MBNL1 NAP1L1 TSPAN3 SQLE VAPA ALDOC DDX6
AGPAT5 P4HB SELENOT JKAMP MON2 TCF7L2 EEF1A1P5 GPR37L1 PTPRA RNF20 YWHAE SH3GLB1 GSTM3 UBE2H TMEM33 ATP2C1 MFGE8 MAP1LC3B2 PTBP2 MT-ND1 BPNT2 WLS SLC48A1 HUWE1 MAGED1
GRIA2 RTN4 BRWD1 PURA RHOA ARPC2 HSD17B12 TMEM229A ATP13A4 GAS5 MT1X YWHAZ ZMYND11 POU3F3 NDUFS1 IMPACT NR3C1 NEDD4 SIK3 KLHL24 CCDC88A THOC2 ST13P5 CNN3 IPO9
RPL13A DDAH1 SLC1A4 RPL7 PDIA6 ACAA2 TECR CTNNB1 SAT1 R3HDM1 PPFIA1 ACOX1 WASHC2C SAR1B TLCD1 DARS1 VDAC3 GSTM1 FYN ABHD4 H2AZ2 PTTG1IP IL18 WASHC2A BTG1
PON2 RPL3 ADCY2 ZDHHC21 RSF1 ALCAM PRDX6 SRSF5 PRDX3 MAST4 PTPRG CAMK2N1 TRIM2 ABR SASH1 KANK1 YME1L1 ABAT LEPROT ALDH9A1 SSR3 DDX5 SRRM1 NRCAM NDUFA5
TP53BP2 PRDX1 NUCLEOLIN ELMO2 SUCLG1 AKAP9 ATP1B2 HSDL2 SDHA GPM6A MALAT1 ATRX SPEN NSDHL SETD2 CLDN10 POU2F1 GSTM5 ACSS1 CA2 SPIRE1 MYO6 SPCS1 ZFR CD9
DAB1 MYO10 CLTC AKT2 PSMB1 HSP90B1 ID3 TCF4 GRM3 ARHGAP5 LAMP1 MT-ND2 BZW1 MAPRE2 KDM5B KMT2C CYFIP1 MDH1 CDC42BPA ATXN2 PHKA1 HSP90AA4P ECPAS SORBS1 MEGF10
FMNL2 SRP14 HNRNPH1 FDFT1 NSD1 EMC7 SET SPARC CAMK2G TMEM170B SLC13A5 FAM168A ATP6AP2 TNIK UBR4 RAB6A DLGAP1 CADM1 MACF1 EWSR1 GPI TTC3 PLCB1 SEPTIN11 USP9X
PRKAR1A FAT1 SRGAP3 CSPP1 MBNL2 TIPARP ATRN CTDSP2 RAB2A DYNLL1 SYNE1 NIPSNAP2 HIPK1 TMEM59 UBXN4 HMGCR ENAH VPS35 RBBP6 TEF CHD9 CELF2 SPRED1 NPEPPS FERMT2
PGK1 ATP5F1C EFEMP1 PSD2 HIF1A RBM39 CD47 EMC2 ACAP2 PRDX2 TAX1BP1 MT3 HNRNPK SRRM2 NACC2 SEMA6D ARL8B AGO3 MDN1 TRPS1 PPP1R3C PAQR8 SLC41A1 PYGB SREK1
PHGDH CBX5 RBM5 ZEB2 SCD SLC27A1 AGO2 NTM NADK2 HMGCS1 RACK1 RDX CCN1 SLITRK2 UBR5 DYNC1I2 PTPN13 MT-CYB DHX9 AGT LGI1 CSGALNACT1 RO60 CXCL14 CALR
DHRS3 TM9SF2 PCDH10 RBM6 PLXNB1 ACSBG1 TMEM47 MT-ND6 MSI2 TRIM9 GLUL SRP72 CRIM1 RPL4 CBS MSMO1 RIDA ARHGAP21 RPS4X PLEKHB1 CKAP5 OGA LAP3 RORB HNRNPCL2
TSC22D3 NFIA LMBRD1 IL6ST MED13 PAQR7 GPAM CYRIA SDCBP RSRC2 B2M MAP1LC3B CSPG5 FADS1 MAP4K4 SLC39A12 PSAT1 CPE NCAN LSAMP EIF4G3 ADCYAP1R1 MLC1 PPP3CA CANX
MGA CAMSAP2 GATM NPM1 BPTF KCNJ10 EEF2 PUM1 OCIAD1 ELOVL2 TPR SCP2 ID4 KIF1A ANK2 DKK3 CLDND1 ARGLU1 GTF2I SPON1 TMEM106B TIMP3 ASPH CAT NEBL
CDH10 TPP1 CHPT1 CALM1 ANKRD11 RAB18 MAPK1 TMED5 RAB10 NCOR1 CLU P4HA1 ASRGL1 EGR1 H3-5 NXF1 AQP4 AHCYL1 SLC30A10 NCKAP1 SNX3 LRPAP1 TGOLN2 MT2A EPAS1
GSK3B ALDH6A1 HNRNPDL SMPDL3A DNAJC3 CTNNA1 SLC38A3 ACO2 ATP5PB RSRP1 MAT2A RBM26 TUBA1A PITPNC1 ADD1 BMP2K AGL RPN1 PFN2 TRA2B SORT1 FAM171B HSPA8 HTRA1 PSAP
ACTG1 CAPZA2 EGFR PADI2 SERINC3 CKB APPL2 CLASP2 SQSTM1 RPL9 LARP1 LIFR SPECC1 ATP8A1 EMP2 CHL1 TOP2B SRSF10 SRPK2 ATP2B4 SFPQ TGFB2 SOD1 ATP1A2 ERBIN
U2SURP SOX9 GLG1 TRIP11 SH3BGRL NISCH ZNF106 PNISR WDR26 PRNP PTCH1 DUSP1 GFAP IGDCC4 WDR1 PCM1 CDIP1 COX4I1 PAMR1 ZBTB20 PTP4A1 PAICS PDK4 EIF4G2 CSNK1A1
MTPN ATP2A2 FARP1 LAPTM4A GRAMD2B TNRC6B DDHD1 PNPLA8 NEAT1 PRRC2C COX6B1 MIB1 TTC14 ENO1 RCN2 LUC7L3 NUDT3 NR4A2 GOLM2 SDC2 EIF3A GPC5 NAV2 CCSER2 FOSB
IRF2BP2 FGD6 GABARAPL2 NPAS3 PPM1K NDRG2 MYL6 HMGB1 RHOBTB3 SLC15A2 DMD PRPF8 CHRDL1 GTF3C2 CST3 NRXN1 ADH5 RHOB DOCK1 SLC7A11 SOAT1 RAB14 ADHFE1 KIF1B SLC4A4
CLASP1 RNF13 ELOVL5 DYNC1H1 GPRC5B ASAH1 CTSD CALM2 AZIN1 EFCAB14 FGFR2 BRD8 ACSL3 ITIH3 TMSB4X RAN KIF21A PTK2 RAB7A NWD1 PLA2G7 N4BP2L2 DNAJA1 BCAN DCTN4
ARHGEF12 CHN1 WASF3 TRIL NUCKS1 SEPTIN2 STT3B DLD EPRS1 SLC25A4 ZFP36 KIDINS220 HSP90B2P TSC22D1 DOCK4 TM9SF3 SELENOP EPS8 MT-ND5 LRP4 CSDE1 TIAL1 DPYSL2 JAM2 PER3
PTPRZ1 DNAAF9 DUSP11 RAB6C HNRNPCL4 PAFAH1B1 EIF5 FTH1 NTRK3 MYCBP2 S1PR1 DCLK1 PHIP RAB6D MT-CO1 GLUD2 TRIB2 HSP90AB1 ETNPPL LPP SORL1 HERC1 PPT1 PEA15 GLUD1
SDC4 GNAQ HNRNPA2B1 VCAN GABRA2 SRSF11 TFRC MYO9A LDHB TAOK1 CALU GNB1 USP47 PMM1 PCDH17 BAZ2B PCDH9 RBM25 SEPTIN3 MAP4 GJA1 HSPA5 MAP1B HSP90AB3P ZEB1
FABP5 FGD4 JUN CCND2 ANXA5 RAB31 CELF1 CDC42EP4 PSMD11 BTG2 CNTN1 DMTF1 LXN OPHN1 KLHL5 SLCO1C1 GLDC UGP2 HNRNPC UQCRC2 TUG1 ATF7IP CHST2 REV3L SLC1A3
PPP2R2B FAM107A PRXL2A HNRNPA3 CREBBP VCAM1 CLCN3 TNRC6A SEC14L1 SETD5 ST13P4 NEO1 NPC1 PTPRF DDX3Y DPP8 RANBP2 ABHD3 MYORG FOS NLGN3 GNAO1 DDX17 HADHB SARAF
ALDH7A1 CCDC50 OMG MARCHF6 OXCT1 FNBP1 RFX3 DDX3X TUBB2A S100A16 SRSF2 SBNO1 CHD2 BMPR1B GNG12 CCNT2 PBX1 KMT2E UBE2B MAPRE1 HSD17B4 SERPINE2 HECTD1 NFIB ETNK1
MGLL WSB1 RPS11 ABCD3 PBRM1 SEL1L PHLPP1 GABRB1 SFXN1 ARPP19 WNK1 NKTR SLC25A5 CCNL2 PLP1 BMPR2 GABRG1 CTNND2 ZNF532 DBI EIF4A2 PPP2R5C PDLIM5 PTN FUT9
HADHA USP34 SPARCL1 SON STRBP CD81 PREX2 S100B PDE4B PPP1R15B ZC3H7A VDAC2 HSPA9 SEPTIN7 NTRK2 CROT CNP APP ITM2B ZFP36L2 EEF1A1 GRINA SLC20A1 APOD UBE2D3
NCOA1 SSR1 SYT11 NARS1 SELENOK NDRG4 DAG1 ATL2 MFAP3L FMN2 EFR3B EDNRB CTSB GM2A PSMC6 CHD6 PBXIP1 ABI2 RIMKLB NFAT5 MRAS CTSL CAPN2 IGSF11 ZFP36L1
ARHGEF26 ATAD1 UBR3 PPP2R1A PPP1R12A RDH11 TOB1 APLP2 SLC1A2 UBL3 MARCKS SERINC1 CADM2 EIF1 GNA13 LRIG1 ATP5F1A DIO2 UBA1 OAT TNKS2 ATP6AP1 PSD3 RABEP1 RPS9
MARK3 ITPRID2 PTPRS ITM2C LHX2 ZHX3 LIN7C ITPR2 ZFAND5 DNM1L LONP2 ACTB TSPAN7 LDHA CPEB4 SLC7A2 HELZ NIPBL SNX5 SMG1 SGIP1 CS MAP2 TASOR CTSV
SELENOF LIMCH1 IFRD1 FUBP1 NOTCH2 RPN2 TIA1 SEPTIN8 SETSIP SRSF3 EZR PTMA OGT ASTN1 PGM1 TTYH1 H3-3A CD164 LRP1 NF1 SRSF6 PNN FABP7 SCG3 AFF4
SLC6A1 SLC25A3 BCLAF1 ITGB8 SPTAN1 MAPK10 DOCK7 RASA2 CDC50A PLPP3 XIST

Study: PMID:29892006
